# Insoluble Proteins Decreased In Hippocampus Of 8 Wk R6/2 Mice Vs WT PMID29166617

Organism: Mus musculus
Source: Enrichr library HDSigDB Mouse 2021
Set type: gene signatures collected for Huntington's disease research
Resource: https://www.hdinhd.org/

Genes (28):
Jcad Map4 Slc12a2 Nhsl2 Dsp Hnrnpa3 Kcnd2 Ran Inf2 Pdha1 Elmo2 Stx1a Dpysl2 Ptma Bcas1 Pdha2 Cdkl5 Pitpnm2 Psd3 Add2 Ccar1 Itpka Cnksr2 Cnksr3 Inpp5j
Lrrc7 Raly Lzts1

Study: PMID:29166617
